Gene set: Palmatine (chloride)_NCI-H661
Species: Homo sapiens
Database: Harmonizome dataset Tahoe Therapeutics Tahoe 100M Perturbation Atlas
Description: Palmatine (chloride) perturbation in NCI-H661 cell line (Tahoe Therapeutics)
Set type: drug perturbation
Association: gene-drug perturbation associations by differential expression of gene following drug perturbation
Measurement: gene expression by RNA-seq

Increased expression (100):
- COL11A1 (collagen type XI alpha 1 chain)
- CADM2 (cell adhesion molecule 2)
- ERBB4 (erb-b2 receptor tyrosine kinase 4)
- CTNNA2 (catenin alpha 2)
- TENM3 (teneurin transmembrane protein 3)
- ROBO1 (roundabout guidance receptor 1)
- CDH6 (cadherin 6)
- SEMA3C (semaphorin 3C)
- HS3ST5 (heparan sulfate-glucosamine 3-sulfotransferase 5)
- PCLO (piccolo presynaptic cytomatrix protein)
- IMMP2L (inner mitochondrial membrane peptidase subunit 2)
- PCDH9 (protocadherin 9)
- MKI67 (marker of proliferation Ki-67)
- RBMS3 (RNA binding motif single stranded interacting protein 3)
- ADGRV1 (adhesion G protein-coupled receptor V1)
- CDH19 (cadherin 19)
- CENPF (centromere protein F)
- ZFAND3 (zinc finger AN1-type containing 3)
- GPC3 (glypican 3)
- TOP2A (DNA topoisomerase II alpha)
- ADGRL3 (adhesion G protein-coupled receptor L3)
- SAMD4A (sterile alpha motif domain containing 4A)
- HCN1 (hyperpolarization activated cyclic nucleotide gated potassium channel 1)
- PARD3B (par-3 family cell polarity regulator beta)
- ZEB2 (zinc finger E-box binding homeobox 2)
- UACA (uveal autoantigen with coiled-coil domains and ankyrin repeats)
- ADGRL2 (adhesion G protein-coupled receptor L2)
- COL3A1 (collagen type III alpha 1 chain)
- SEMA3A (semaphorin 3A)
- PLPP1 (phospholipid phosphatase 1)
- UTRN (utrophin)
- ARL6IP1 (ARL6 interacting reticulophagy regulator 1)
- CSMD3 (CUB and Sushi multiple domains 3)
- NPAS3 (neuronal PAS domain protein 3)
- ZNF608 (zinc finger protein 608)
- RIMS2 (regulating synaptic membrane exocytosis 2)
- NALF1 (NALCN channel auxiliary factor 1)
- KIF4A (kinesin family member 4A)
- TRPS1 (transcriptional repressor GATA binding 1)
- DST (dystonin)
- SMC4 (structural maintenance of chromosomes 4)
- TOX (thymocyte selection associated high mobility group box)
- ANKRD33B (ankyrin repeat domain 33B)
- MEIS2 (Meis homeobox 2)
- G2E3 (G2/M-phase specific E3 ubiquitin protein ligase)
- BACH2 (BACH transcriptional regulator 2)
- CKAP2 (cytoskeleton associated protein 2)
- METAP2 (methionyl aminopeptidase 2)
- HDAC9 (histone deacetylase 9)
- ARHGAP15 (Rho GTPase activating protein 15)
- LRRC4C (leucine rich repeat containing 4C)
- HNRNPA2B1 (heterogeneous nuclear ribonucleoprotein A2/B1)
- ARID1B (AT-rich interaction domain 1B)
- COL5A2 (collagen type V alpha 2 chain)
- SP3 (Sp3 transcription factor)
- VPS13B (vacuolar protein sorting 13 homolog B)
- MAML2 (mastermind like transcriptional coactivator 2)
- PLEKHG1 (pleckstrin homology and RhoGEF domain containing G1)
- CTNNA3 (catenin alpha 3)
- GULP1 (GULP PTB domain containing engulfment adaptor 1)
- RERE (arginine-glutamic acid dipeptide repeats)
- SMYD3 (SET and MYND domain containing 3)
- TPX2 (TPX2 microtubule nucleation factor)
- BRAF (B-Raf proto-oncogene, serine/threonine kinase)
- PLCB4 (phospholipase C beta 4)
- PBX3 (PBX homeobox 3)
- NUSAP1 (nucleolar and spindle associated protein 1)
- RALGAPA1 (Ral GTPase activating protein catalytic subunit alpha 1)
- DNAH14 (dynein axonemal heavy chain 14)
- NUCKS1 (nuclear casein kinase and cyclin dependent kinase substrate 1)
- SOX5 (SRY-box transcription factor 5)
- CCDC102B (coiled-coil domain containing 102B)
- PRKDC (protein kinase, DNA-activated, catalytic subunit)
- PHF3 (PHD finger protein 3)
- PRELID2 (PRELI domain containing 2)
- FNDC3B (fibronectin type III domain containing 3B)
- FIGN (fidgetin, microtubule severing factor)
- LRMDA (leucine rich melanocyte differentiation associated)
- HSPD1 (heat shock protein family D (Hsp60) member 1)
- CCNA2 (cyclin A2)
- CENPE (centromere protein E)
- SHROOM3 (shroom family member 3)
- ZNF385D (zinc finger protein 385D)
- CDK6 (cyclin dependent kinase 6)
- ATAD2 (ATPase family AAA domain containing 2)
- FOXP2 (forkhead box P2)
- BUB1 (BUB1 mitotic checkpoint serine/threonine kinase)
- ASPM (assembly factor for spindle microtubules)
- YWHAZ (tyrosine 3-monooxygenase/tryptophan 5-monooxygenase activation protein zeta)
- TEX11 (testis expressed 11)
- IGF1R (insulin like growth factor 1 receptor)
- HNRNPH1 (heterogeneous nuclear ribonucleoprotein H1)
- TEAD1 (TEA domain transcription factor 1)
- DIAPH3 (diaphanous related formin 3)
- BCAS3 (BCAS3 microtubule associated cell migration factor)
- SCFD1 (sec1 family domain containing 1)
- PCDH7 (protocadherin 7)
- NCKAP1 (NCK associated protein 1)
- FAF1 (Fas associated factor 1)
- IGF2BP3 (insulin like growth factor 2 mRNA binding protein 3)

Decreased expression (100):
- RPS6 (ribosomal protein S6)
- RPS8 (ribosomal protein S8)
- MDK (midkine)
- WSB1 (WD repeat and SOCS box containing 1)
- HSP90B1 (heat shock protein 90 beta family member 1)
- RPS16 (ribosomal protein S16)
- PTMA (prothymosin alpha)
- HSPA5 (heat shock protein family A (Hsp70) member 5)
- RPS13 (ribosomal protein S13)
- TMSB10 (thymosin beta 10)
- ERO1A (endoplasmic reticulum oxidoreductase 1 alpha)
- GARS1 (glycyl-tRNA synthetase 1)
- PFN1 (profilin 1)
- RPL9 (ribosomal protein L9)
- COL1A2 (collagen type I alpha 2 chain)
- P4HA1 (prolyl 4-hydroxylase subunit alpha 1)
- RPS21 (ribosomal protein S21)
- ZC3HAV1 (zinc finger CCCH-type containing, antiviral 1)
- CALR (calreticulin)
- TSC22D2 (TSC22 domain family member 2)
- PGK1 (phosphoglycerate kinase 1)
- PDIA3 (protein disulfide isomerase family A member 3)
- SOX2 (SRY-box transcription factor 2)
- PABPC1 (poly(A) binding protein cytoplasmic 1)
- DDIT4 (DNA damage inducible transcript 4)
- RPL36 (ribosomal protein L36)
- BAZ2A (bromodomain adjacent to zinc finger domain 2A)
- NACA (nascent polypeptide associated complex subunit alpha)
- SREBF2 (sterol regulatory element binding transcription factor 2)
- MRPS6 (mitochondrial ribosomal protein S6)
- RPL28 (ribosomal protein L28)
- GAPDH (glyceraldehyde-3-phosphate dehydrogenase)
- ISG15 (ISG15 ubiquitin like modifier)
- EEF2 (eukaryotic translation elongation factor 2)
- FAM177A1 (family with sequence similarity 177 member A1)
- DYNC2H1 (dynein cytoplasmic 2 heavy chain 1)
- JMJD1C (jumonji domain containing 1C)
- NEDD4 (NEDD4 E3 ubiquitin protein ligase)
- TUT4 (terminal uridylyl transferase 4)
- ROBO2 (roundabout guidance receptor 2)
- UBE2K (ubiquitin conjugating enzyme E2 K)
- LRCH3 (leucine rich repeats and calponin homology domain containing 3)
- P4HB (prolyl 4-hydroxylase subunit beta)
- UPP1 (uridine phosphorylase 1)
- MRPS30 (mitochondrial ribosomal protein S30)
- BNIP3 (BCL2 interacting protein 3)
- FMNL2 (formin like 2)
- ESYT2 (extended synaptotagmin 2)
- RPS10 (ribosomal protein S10)
- ID1 (inhibitor of DNA binding 1)
- KMT2E (lysine methyltransferase 2E (inactive))
- SRRM1 (serine and arginine repetitive matrix 1)
- NCOR1 (nuclear receptor corepressor 1)
- PSMA7 (proteasome 20S subunit alpha 7)
- TANC2 (tetratricopeptide repeat, ankyrin repeat and coiled-coil containing 2)
- RPL35A (ribosomal protein L35a)
- RPL34 (ribosomal protein L34)
- RPS24 (ribosomal protein S24)
- SEC62 (SEC62 preprotein translocation factor)
- FNDC3A (fibronectin type III domain containing 3A)
- ERP29 (endoplasmic reticulum protein 29)
- RTN4 (reticulon 4)
- FLNB (filamin B)
- WASF2 (WASP family member 2)
- SNX6 (sorting nexin 6)
- AKAP13 (A-kinase anchoring protein 13)
- COG5 (component of oligomeric golgi complex 5)
- RPL37 (ribosomal protein L37)
- RPL11 (ribosomal protein L11)
- RPL17-C18orf32 (RPL17-C18orf32 readthrough)
- RPL7A (ribosomal protein L7a)
- BCAT1 (branched chain amino acid transaminase 1)
- MYADM (myeloid associated differentiation marker)
- SUPT5H (SPT5 homolog, DSIF elongation factor subunit)
- RPL26 (ribosomal protein L26)
- KCNQ5 (potassium voltage-gated channel subfamily Q member 5)
- H1-0 (H1.0 linker histone)
- S100A9 (S100 calcium binding protein A9)
- MYO10 (myosin X)
- AKAP12 (A-kinase anchoring protein 12)
- SRRM2 (serine/arginine repetitive matrix 2)
- XIAP (X-linked inhibitor of apoptosis)
- CNRIP1 (cannabinoid receptor interacting protein 1)
- GDI1 (GDP dissociation inhibitor 1)
- EIF1 (eukaryotic translation initiation factor 1)
- SSR3 (signal sequence receptor subunit 3)
- NUFIP2 (nuclear FMR1 interacting protein 2)
- MXI1 (MAX interactor 1, dimerization protein)
- ATP5F1E (ATP synthase F1 subunit epsilon)
- SRP54 (signal recognition particle 54)
- TPT1 (tumor protein, translationally-controlled 1)
- UBE2G1 (ubiquitin conjugating enzyme E2 G1)
- ZC3H15 (zinc finger CCCH-type containing 15)
- RPS2 (ribosomal protein S2)
- MMAB (metabolism of cobalamin associated B)
- RPLP0 (ribosomal protein lateral stalk subunit P0)
- YBX1 (Y-box binding protein 1)
- SKIC3 (SKI3 subunit of superkiller complex)
- BHLHE40 (basic helix-loop-helix family member e40)
- SMARCC1 (SWI/SNF related BAF chromatin remodeling complex subunit C1)
